Organism: Homo sapiens
Source: KnockTF
Method: differential expression after knockdown or knockout of a transcription factor or cofactor; direction is not given

Most changed genes, in the source's order (500):
CXCL1, GJA1, OLR1, MFAP5, PTX3, CXCL6, TUBB2B, IFI27, MAOA, KISS1, MX1, LAMP3, PLAT, C4BPB, SERPINB2, TFPI2, SLC2A3, VSTM1, TMEM200A, DYSF, IL6, DCLK1, GPC4, OAS1, CCNA1,
PSMB9, CCL20, MME, COXFA4L3, SLC2A10, RNF182, MT1M, CST6, S100A2, CYP4X1, TNNC1, CXCL5, IGFBP3, SPARC, SRGN, AKAP12, TMEM170B, TNFAIP3, SLIT2, KRT33A, SVIP, RIMS2, BMP2, NIBAN1, C6orf15,
MLLT11, ROBO1, CARD6, IL1R2, KRT13, STYK1, BACE2, LRP12, IRF9, PLSCR4, LTB, INAVA, NFKBIE, NUAK1, NFKBIZ, PSMB8, CRNDE, RAB42, PLCB4, TBC1D19, MAP3K5, IFI6, GPR176, CXCL16, TAP1,
C3, SULT1E1, RASSF2, PTGS2, S100A4, TKTL1, SERPINE1, PAX6, PCDH7, IFI35, CLTRN, BTN3A3, ZNF204P, ODAPH, ICAM1, S100A14, QPCT, SERPINB7, MAPK13, SLC25A18, GABARAPL1, IFITM1, CHRNB1, CXCL3, FAM171A1,
VGLL1, SGK1, CDKN1A, LIMA1, DSG3, EMP3, NECTIN3, SPA17, IGFBP7, THBS2, STC1, SERPINI1, IL15, NEU1, AGR2, FANK1, NFE2L3, TNFSF15, KRT5, OAS3, RELB, CD274, HLA-B, IFI16, NAP1L5,
TMT1B, BST1, GNA15, CCL5, SMARCA1, PROS1, EEIG2, EMP2, PSCA, SLPI, BTN3A2, BIRC3, NXN, PARP8, SULF2, INHBA, EDN1, IGFL1, AIM2, GCHFR, BEST2, AASS, ANTXR2, IL1A, DTX3L,
RBP7, WASF3, NRIP1, IRF7, AOX1, IL7, BDNF, CASP4, LRRC34, DAPP1, RBM24, DNER, ANKRD1, ARHGAP28, MICB, ADM, ADAMTS12, LOXL1, TGFBI, MX2, CRISPLD1, LINC02901, GBP1, VEGFC, ID1,
IRX3, PGBD1, BST2, ITGA2, ABLIM3, ZNF488, SLC16A2, EEF1A2, MCOLN3, TST, TNFSF18, HLA-C, NR2F1, IER3, IGFBP4, RSPH1, MOXD1, CLIC3, FXYD3, FHOD3, ANKRD33B, KBTBD11, ETFB, FZD10, OPTN,
FAM107B, CDH13, PIERCE1, MDK, FAM8A1, CCN2, RNF144B, PRICKLE1, PLAU, GLRX, ITPRIPL1, TNNT1, ITGA4, CCDC80, ZBED2, SYCE1L, PLAAT4, PARP12, EFEMP2, TNFRSF11B, BMP4, TPM1, IL23A, MYADM, NRCAM,
SLAIN1, SH3BGRL2, FGFBP1, IRX5, RIMKLB, GJA5, DRAM1, MLF1, SYK, MIA, CAP2, PDGFRL, ZNF804A, ACP2, SAMD9, IFI44L, RASSF10, CEMIP2, IL7R, PLK2, RAB27A, DCDC2, BATF3, SERPINB9, TSPAN1,
CALB1, ZSCAN16, SLC1A3, LIPG, CD83, TGM2, STEAP4, LPAR3, MCAM, EPSTI1, VSTM2L, ADAMTS1, PLBD1, CRIP2, CDKN1C, HMX2, ARHGDIB, ISG20, BEND6, ZNF630, TRIM6, SLCO2A1, PAPSS2, TCN1, RGS2,
KIF26A, CDH2, HASPIN, MALL, KRT6A, NMB, FLNC, UPP1, SDHAF3, ARHGAP42, BCAT1, ADGRL1, DNAJA4, SMURF2, VWA5A, GSTO2, DDAH2, LCN2, PLPP4, SERPINB1, FBN2, GCNT2, PLPP3, SLC46A3, PLAC8,
GSDME, TTBK2, HLA-A, LAMC2, NMI, KLK7, HSD17B8, RIGI, PTGER2, CCNDBP1, C6orf136, CLDN1, TNNI2, RTL6, PRSS12, HSD3B1, EYA1, XPO5, PDCD1LG2, PEX6, RSKR, REEP6, ZNF318, NCF2, MBOAT1,
KCNRG, KCTD20, HPDL, TRIM38, SIPA1L2, IFIT1, SUPT3H, TRAPPC6A, AHNAK2, GNAI1, TM6SF1, OMA1, PARP9, SLC16A9, LXN, MCC, FEZ1, SACK1B, P2RY2, PRSS3, RAB36, NR3C2, OSMR, MAFF, TRIM27,
HLA-F, SYT8, MAD2L1BP, ABT1, FYN, CTHRC1, FLI1, MRPS18B, PRSS35, RFTN1, DENND2A, EVL, BTN2A1, ZNF286A, GRAMD2A, MAP2K4, ZNF702P, CHST9, NPTX1, IFIT3, HLA-E, SNAI2, CNTNAP1, RGL2, ARL4C,
DNAJC28, SPRR1B, FRMD6, TUBD1, LAYN, RAB15, CCDC69, CNPY3, ACSS3, HCG4, AFAP1L2, SLC7A11, C6orf132, MAL, PLAAT3, ARRDC3, EFNA1, ULBP2, IL24, CCN3, P2RX5, EXT1, F2R, SYT17, EGFL7,
MRPL14, PIGB, EMB, EXOC2, AEBP1, MPZL2, WDR46, MRPS18A, CNTNAP2, PGM3, TIMP1, PTGR2, TMEM171, FHL1, ENO2, P2RX4, PSMD13, SAT2, TMC4, H2BC21, EPHX2, CARD16, DPP4, PLAUR, EFL1,
GNAZ, ADAM19, BYSL, MIS12, HLA-G, MDFI, SYBU, OGDHL, PKP1, TIAM1, PEMT, ORC3, HOXB3, PCYOX1L, IMPA2, CREG2, CMPK2, FOXD1, OAZ2, EXT2, TLR4, RNF217, MED11, MGLL, SLC29A3,
HLA-J, IL15RA, RHOV, FAM50B, ZNF623, PTK7, KIFAP3, NTSR1, PAFAH1B1, TRIM26, PNMT, TAP2, GFOD1, GPRC5B, ZNF608, ACADSB, HRCT1, THBD, BMAL2, ZBTB16, GIPC2, TP53, FLII, BICC1, ALDH2,
ACTR3B, SLC44A2, PIK3CD, CBX6, PARVA, GARRE1, YIPF3, VLDLR, RBMS2, RIPOR2, ARNT2, TRIM21, TRIB2, IL6ST, LEMD2, CSGALNACT1, SLC39A7, ADAM10, GLMP, SLC26A2, TLR3, CDC27, GNG11, IFNGR1, LOXL3

Perturbed factor: EGR3 (DataSet_01_212)
